Set: Atropine-2.3 mg/kg in Water-Rat-Liver-1d
Species: Rattus norvegicus
Database: Enrichr library DrugMatrix
Set type: genes differentially expressed in rat or human cells and tissues after a compound
Resource: https://ntp.niehs.nih.gov/drugmatrix/

Up-regulated or higher (326):
Ufsp2 Nedd8 Mrfap1 Fcgrt Cideb Gpha2 Eif3h Hspa8 Apcs Hp Msmo1 Ddx6 Pbld1 Gstm1 Gsta3 Chmp5 Bri3 Tmed9 Gc Xirp1 Rbm25l1 Apoa2 Serpina10 Ammecr1l Cops9 Alad
Fads2 Rdh7 Smim14 Lurap1l Maf1 Sdc2 Bcap31 Nme2 Cyp2c11 Slc10a1 Nme1 Grpel1 Sult2a1 Psme2 Tmem205 Arl1 Micos10 Gsta2 Akr1c14 Serpina3c Rnls Lrp1 Npm1 C1qc Cisd1
C9 Psmd3 Atp6v1f Pemt Ca5a Shmt2 Agl Mrpl43 Gtf2h5 Psmc1 Txn1 Jade1 Slc37a4 Tusc3 Plin3 Cp Gsr Klf9 Tmem50a Dstn Pgrmc1 Tln2 Mtch2 Hnrnpa1 Ostf1
Cyp7a1 Rpl23 Hnrnpm Abhd8 Hoga1 Hsd17b6 RT1-Da Cnn3 Cyp2e1 Ccdc47 Fcna Sc5d Acadl Vps36 Ndufb10 Id3 Rpl6 Snw1 Erp29 F10 Pdia4 Hpn HSD3B Tmem97 Urod
Mtarc2 Pfkfb1 Fmo1 Mrpl27 Med25 Gjb1 Fads1 Cpb2 Ndufv2 Mrpl18 Fbxo7 Lamtor4 Dynll2 Lrpprc Babam2 Enpp2 Ube2b Fabp7 Vwf Klkb1 Mrps24 Sds Acp2 Psma4 Mterf4
Rpl39 Osbpl9 Gadd45gip1 Pck1 Srm Stard10 Ppp1ca Pon1 Snrpel1 Sft2d1 Abhd14b Adi1 Sod1 Pnp Proc Sec11a SULT1C1 Srp72 Tnfrsf9 Plau Stbd1 Serpind1 Tst Cpq Jtb
Cd302 Ces1e Smpd1 Mrnip Psma2 Abi1 Hprt1 Txnip Emc3 Nipsnap1 Plac8 Asgr1 Acad8 Dcxr Rnf128 Dynll1 Vtn Yipf5 Mgst1 Psmb10 Mrpl45 Ywhah Psmb7 Aifm1 Bsg
Ctsh Fmo3 Slc22a18 Wdr83os Enpep Psme1 Hacl1 Mbl1 Psma1 Pdia3 Hsbp1 Tardbp C13h1orf115 Srsf5 Ca3 Nr1i2 Aox1 Tmed10 RGD1565157 Mrps9 RGD1564906 Ces1c Arf4 Agxt2 Nr0b2
Tram1 Mtss1 Uox Ptgr1 Usp5 Slc2a2 Ak3 Sdhd Reln Sdhb Tspan12 Herpud1 Btbd2 Ugp2 Hrg Emc10 Creg1 Tpt1 F5 Ctsc Glyatl2 Mat2b Stap2 Urah Lyve1
Pon2 LOC685548 Commd5 Nit1 Cdc42 Cavin3 Mtarc1 Igfbp3 Cdip1 Timm8a1 Hacd2 Lrpap1 Eif3g Psmg1 Retsat Ppp1cc Pgap6 Suclg1 Ubl4a C1qb Psmc5 Hsd17b2 Prdx2 Vamp4 Hcfc1r1
Gclm Tmbim6 Upb1 Mrpl28 Cycs Atp5po Slc38a3 Alb Dpys Nudt21 Ung Ddx42 Mpc1 Acadm Manf Mpst Fmo5 Havcr1 Sdf2l1 Rbm8a Cyp51 Rrp7a Aasdhppt Swi5 Rpl18
Cbr4 Mpnd Snrnp25 Fcf1 Srek1ip1 Myd88 Cyp2a2 Timm13 Desi2 Ndufs7 Immt Fth1 Dmac1 Gys2 Csde1 Creld2 Ugt2b15 Atp5mc2 Slc22a7 Haao Tmed2 Sult1a1 Pgk1 Amacr Emc2
Churc1 Mrps12 Serping1 Gne Acaa1b Serp1 Lamp1 Idi1 Akr7a3 Slc22a1 Rnf7 Pigr Ftcd Selenow Adh4 Comt Prph Ankrd46 Nsdhl Ccl6 Il33 Adh1c Ctss Nme3 Spp2

Down-regulated or lower (274):
Msrb1, Cyp4f6, Acads, Acox1, Tspan31, Ethe1, Rarres2, Peli1, Pah, Cpeb4, Uqcrh, Net1, Adra2b, Stt3b, Ccni, Ttn, Taldo1, Ldha, Mif, Spcs3, Sigmar1, Tcp1, Tfrc, Gnmt, Egfr,
Spon2, Rps10, Tmem176a, Rai14, Kank1, Mrpl32, Adhfe1, Nfatc4, C3, Itih3, Tsc22d1, Vegfa, Sar1b, Nrep, Rbbp7, Apoe, Fasn, Gbe1, G6pc1, C5l1, Irf2bpl, Acox2, C17h6orf62-ps1, Sars1, Rab5if,
Slc6a18, Ankrd13c, Rrbp1, St3gal6, Pts, Rbis, Lman1, Hnrnpk, Btf3, Sparc, Tubb4b, Rps11, Prodh1, Tmed7, Rpl32, Capn15, Rps8, Gstt3, Insig2, Aadat, Znrf1, Cbs, Tacr1, Zfp36l1, Slc16a1,
Lamtor2, Avpr1a, Hao2, Nr1h3, Sumo3, Osgin1, Nit2, Med1, Sert1, Canx, Sqor, Cyb5a, Uba2, Cxcl12, Dapk1, Carhsp1, Zfhx4, Litaf, Mal2, Dlc1, Hspb3, Apoc1, Psma6, Tgoln2, Vps51,
P4hb, Coa5, Tgm2, Slco2b1, Hmga2, Ghdc, Akr1d1, Lipc, Diaph1, Zfp598, Rps20, Psmb4, Mbd3, Dpyd, Chka, Azgp1, Scn4a, Pfdn5, Fahd2a, Cfi, Pxmp2, Slc19a2, Chpt1, Aldh3a2, Kmo,
Fyttd1, Memo1, Nfe2l2, Eif5, Mgat3, Nlgn2, Tmem256, Rps3a, Vdac3, Marchf6, Mrps35, Apoa5, Baat, Gckr, Vdac2, Atp5f1a, Prodh2, Sult1e1, Smad5, LOC120101643, Rps19, Ldhal1, Asgr2, Pgam1, Notch2,
Slc34a2, Anpep, Gclc, Ubl3, Fgb, Ibsp, Ahcy, Slco1a1, Akr1a1, Eif2s1, Lage3, Cdc50a, Apoa1, Pecr, LOC100125365, Cdo1, Perp, Mrps28, Pex5, Parp16, Ran, Mrpl15, CES5, Serpina3n, Prdx1,
Plbd2, Psmd2, Rnase4, Mag, Smpdl3a, Chst10, Thada, Myh9, Rps15, Nedd4, Farsb, Itih4, Rpl29, Rack1, Cmtr1, Bmal1, Nptxr, Acly, Glod5, Ccz1, Psma5, Tsen15, Psmb3, Popdc2, Lypla1,
Bfar, Rbp1, Mrpl11, Rpl10, Khk, Acsl4, Cth, Pitpnb, Wfdc2, Elp2, Banf1, Serpina3m, Pnrc1, Slpi, Hspa5, Hspe1, Rpsa, Nrbp2, Aldh6a1, Yipf1, Map2k5, Acaa2, Kmt2b, Pklr, Fabp1,
Ephx1, Gk, Ppp1cb, Selenop, Rpl12, Helz2, Atp5mc1, Id2, G0s2, Inhbe, Acsl1, Abcc6, Adtrp, Hadhb, Cmbl, Cyp3a18, Rps6, Isca2, Fbp1, Ninj1, Cyp3a23-3a1, Adora3, RGD1309362, Kynu, Cox7b,
Acat1, Rida, Mrps5, LOC302085, Selenof, Slc25a30, Abcb11, Cdh1, Rps17, Clpx, Eef1b2, Papss2, A2m, Aif1, Pacc1, UGT1A6, Orm1, Dgat2, Fetub, Pabir1, Ppp1r3c, Vrk3, Acta2, Tars1
